Gene set: CPC020 MCF7 24H-piperacillin-10.0
Species: Homo sapiens
Database: Enrichr library LINCS L1000 Chem Pert
Set type: genes differentially expressed after treatment with a drug or compound
Resource: https://clue.io/

Up-regulated or higher (35):
ABR, AHCYL2, ANK2, BCKDHB, CAST, CEBPZ, DBR1, DPF2, IDH3G, IFNW1, IL16, INO80B, KCNK5, KDM5B, KLHL20, LSM14A, MTCL1, NFIB, NPM1, NPR2, OSBPL7, P2RY2, PKP3, PPFIBP2, PPP1R16B,
PPP2R5D, RTN3, SMYD3, TAX1BP1, TCP10L3, TM4SF1, WASHC4, XK, ZXDB, ZXDC

Down-regulated or lower (13):
- BBLN (bublin coiled coil protein)
- APOC4 (apolipoprotein C4)
- PSMC6 (proteasome 26S subunit, ATPase 6)
- ARHGAP35 (Rho GTPase activating protein 35)
- PRB1 (proline rich protein BstNI subfamily 1)
- CDK2 (cyclin dependent kinase 2)
- BET1 (Bet1 golgi vesicular membrane trafficking protein)
- NALF2 (NALCN channel auxiliary factor 2)
- SPAG7 (sperm associated antigen 7)
- BPESC1 (blepharophimosis, epicanthus inversus and ptosis candidate 1)
- ASGR2 (asialoglycoprotein receptor 2)
- GABRA4 (gamma-aminobutyric acid type A receptor subunit alpha4)
- ASMT (acetylserotonin O-methyltransferase)
